BD-63-JC77_10uM
Homo sapiens, Harmonizome dataset NIBR DRUG-seq U2OS MoA Box Gene Expression Profiles

Dose=10uM, [3-(4-Bromo-2,6-difluoro-benzyloxy)4-carbamoyl-isothiazol-5-yl]-carbamic acid phenyl ester (Novartis, 54240056)

Link: https://pubchem.ncbi.nlm.nih.gov/compound/54240056
Set type: drug perturbation
Association: gene-drug perturbation associations by differential expression of gene following drug perturbation
Measurement: gene expression by RNA-seq

Increased expression (18):
- RPS14 (ribosomal protein S14)
- RPS18 (ribosomal protein S18)
- CDPF1 (cysteine rich DPF motif domain containing 1)
- TIMP1 (TIMP metallopeptidase inhibitor 1)
- S100A6 (S100 calcium binding protein A6)
- S100A2 (S100 calcium binding protein A2)
- COX6A1 (cytochrome c oxidase subunit 6A1)
- COX6B1 (cytochrome c oxidase subunit 6B1)
- NAA38 (N-alpha-acetyltransferase 38, NatC auxiliary subunit)
- RPLP1 (ribosomal protein lateral stalk subunit P1)
- BUD31 (BUD31 spliceosome associated protein)
- OST4 (oligosaccharyltransferase complex subunit 4, non-catalytic)
- RPS16 (ribosomal protein S16)
- RPS15 (ribosomal protein S15)
- FAU (FAU ubiquitin like and ribosomal protein S30 fusion)
- RPL18 (ribosomal protein L18)
- BAX (BCL2 associated X, apoptosis regulator)
- F2R (coagulation factor II thrombin receptor)

Decreased expression (6):
DHRS2, ARF6, MAGED1, EID1, ZNF740, CALM3
